Compound: 3-acetylcoumarin
Species: Homo sapiens
Database: DSigDB
Evidence: expression signature from Connectivity Map microarrays

Up in MCF7 cells (2):
CYP1A1, CYP1B1

Down in PC3 cells (3):
PSME4 PDIA3 ATXN7L3B

Up in PC3 cells (4):
PLIN2 CYP1B1 IL1B LPIN1
